Organism: Homo sapiens
Source: Harmonizome dataset LINCS L1000 CMAP CRISPR Knockout Consensus Signatures
Set type: gene perturbation
Association: gene-gene associations by differential expression of gene A following perturbation of gene B
Measurement: gene expression by L1000 assay

Increased expression (250):
LSM5, CXCL8, TNFSF10, TCN1, FABP5, COPS7A, S100P, BCL2A1, LTF, BASP1, CXCL13, SAT1, JCHAIN, CLDN8, FCGBP, LY96, RGS1, SLC44A4, S100A9, FXYD3, LXN, RPL36, TRIB2, NPL, EDN3,
RGS4, COG7, CXCL14, FGF13, SLC15A2, CD59, KCNJ2, PITX3, COX7B, C1orf54, LMO2, TIMM22, NIBAN1, BAMBI, CLCA4, CXCL6, CXCL12, KLRB1, CD69, SELL, TFF3, PRAME, RUNX3, PLK2, LITAF,
TBC1D4, SMPDL3A, STK17A, ATP6V1D, TOX3, ADAMDEC1, BIRC3, GPRC5A, ITK, IKBKE, CA2, ZNF267, CEACAM6, GPM6B, PRPS2, MME, FYB1, MRPL40, PI3, GPR137B, ZEB2, STOM, SLC26A3, NR2F2, CXCL1,
GZMA, ADH5, UQCR11, TMEM158, MT1F, CREB3L1, HINT1, CSF2RB, SORD, LGALS13, APOBEC3G, IFI27, PLAT, RIPOR2, RPS27L, CPA3, FKBP11, RCAN1, NDUFB5, DEFB1, TNC, EMP3, CAPN3, CSRP3, CITED2,
MARCKS, PTEN, CAPG, ALOX5AP, TRIP6, SOD2, SEC61G, TLR4, CCL5, ANXA1, REEP5, RALB, NDUFB1, PFDN4, MXRA7, MAF, WFDC2, TFPI, SUCLG2, ZG16, GZMK, VCAM1, DRC9, ATOX1, AKAP8,
MSMB, MAFB, SPATS2L, FBXO11, SLC22A4, SLC4A4, ATP5PD, GPX1, SAMSN1, GYG1, RAPGEF2, SGK1, ALOX5, VAMP1, MT1X, CD3D, MS4A3, DDX11, TBX3, MYLIP, HSD11B2, TRMT2B, PLAAT4, PARM1, CHI3L2,
FCGR3B, CSTA, BEX3, BTBD1, SLIRP, TMEM268, PDE4D, LGALS3, BTK, FIS1, LCK, DAXX, HBB, ITGAM, SRGN, S100A11, MARCHF3, DNAJB9, GPR65, NME5, FCER1G, UQCRQ, PHB2, SELENBP1, PCLAF,
SMURF2, PADI2, APOC2, BAZ1A, BTG3, MS4A12, CYB5R4, FUCA1, QDPR, ENTPD1, NCOA4, RAB9A, HSPA2, PTGER4, RGS2, CST7, KRT5, LDB2, SNRPD2, SLC4A1, RELB, ABCG2, DMBT1, NPC2, TAC1,
CCL20, CHN1, TSNAX, IPCEF1, POLR2G, IQGAP2, MITF, RAD23B, P2RY14, MPPED2, TMEM255A, OGFRL1, C1orf115, ATP5MF, TARP, PIP5K1B, MAN1C1, ATG14, TSPAN31, NCF4, SLC25A37, CD86, GDE1, HNMT, ARG1,
MGST3, IL32, GYPC, MUC5B, SPTBN1, CHST7, HIC2, GALC, MKNK2, MICB, SLC22A5, ZFAND6, NECAP1, CD27, CFLAR, SDCBP, DCK, CYTIP, ARL4A, COCH, UQCR10, IL7R, LOXL2, PFN1, UBA52

Decreased expression (250):
MAP7 PMM2 CNPY3 NFATC3 RRS1 ELN METRN BGN CTSZ AKR1C2 COMP ABAT POLR2D FUT1 PDLIM3 NINL AURKB AEBP1 SHB COL9A2 SNX7 ESRP2 FILIP1L VTCN1 KLK5
DSP PXDN MYO6 EPS8L2 AKR1C1 SFRP4 GPSM2 SIRT3 PAPSS1 IPO13 CASP10 INHBA ANKRD11 EIF6 SLC38A1 APOA1 SDC1 PBX3 NVL ENPP1 WDR7 PTGIS AOPEP ZBED5 IDH2
PSMD2 THBS2 NPEPL1 FN1 REC8 KANK1 IPO9 EXT1 REEP1 ASPN MYO5C EFNA1 CSK ZFPM2 LRRC15 DYNC1LI2 ALB HNRNPA0 RRAGA LGR4 MGP VCP SERPINB5 TTR CASP2
MYRF CUEDC1 RNF115 GLO1 CRCT1 VNN1 RAB25 PLEKHM1 SNRNP200 FST CD200 ANGPTL4 HS2ST1 CHAC1 PKP2 PRUNE2 GPR161 PAX6 KLF6 DDAH1 FASN GATA6 COL1A2 SPIN1 FLII
DYNC1H1 ST18 KRAS FBLN2 NBPF10 HMGB1 COL2A1 RTN1 CLIC3 CALM3 LPIN1 TUBB4B FBXO2 ZNF423 ESPL1 PRPF8 RAPSN TIMP3 COL16A1 PPP1R3C PON3 CCN2 BLNK RRBP1 GSE1
THBS4 DOCK9 CRLF1 SLC35E2B FLRT3 G0S2 WLS TUBA1A RHOD PSD3 CDA HNRNPA3 CLDN3 GSTT1 HTATSF1 CPTP MYH10 LMNB2 SULF1 IRS1 AKR1C3 C4BPB CBS TRIB3 PHLDB1
EPB41L4B PTP4A3 ACAN WASHC5 MX1 ABHD2 TECR ACKR3 NFATC1 NXN RUFY3 SCGN NDC80 GAB2 MN1 CILP BUB1B TMC6 ATP2B4 CUL7 TACC2 ADGRG6 LUC7L CLTA DPYSL3
SYNE3 ERBB3 RHBDF1 C6 OPHN1 AMOTL2 HSPG2 SRC PIEZO2 USP13 FEZ1 DEGS1 LAMB3 PERP TLN1 TES TMPRSS4 EPN2 CPE AZGP1 CLDN1 JUP ZBTB5 RIC8A TNK2
CDK5RAP3 SLC27A3 PAXIP1 ACTC1 H1-0 ADGRF5 SEC61A1 PON1 TWIST1 NARF CA9 GAS6 MFAP2 PLCXD1 AGAP1 SLC29A1 TAGLN NR1D2 SCD5 MMP2 PHACTR2 COQ8A PIM1 SCG5 FOXK2
CBX5 PSMD13 SLC22A1 KIF5B DYNLL1 PAN2 DDR2 NDRG1 BYSL CLK2 HNRNPUL2 HOMER3 BARX1 PLXNB2 SLIT2 GRB14 HAS2 SPP1 SYNM TUBA4A KIDINS220 LMO3 AGPAT2 CD1E TARDBP

Gene list: DESI1
desumoylating isopeptidase 1.  (NCBI Entrez Gene Database, 27351)
Link: https://ncbi.nlm.nih.gov/gene/27351
